Gene list: AZD-8055_NCI-H2122
Species: Homo sapiens
Database: Harmonizome dataset Tahoe Therapeutics Tahoe 100M Perturbation Atlas
Description: AZD-8055 perturbation in NCI-H2122 cell line (Tahoe Therapeutics)
Set type: drug perturbation
Association: gene-drug perturbation associations by differential expression of gene following drug perturbation
Measurement: gene expression by RNA-seq

Increased expression (100):
- GAPDH (glyceraldehyde-3-phosphate dehydrogenase)
- HSP90AA1 (heat shock protein 90 alpha family class A member 1)
- FTL (ferritin light chain)
- VIM (vimentin)
- TPT1 (tumor protein, translationally-controlled 1)
- B2M (beta-2-microglobulin)
- CXCL8 (C-X-C motif chemokine ligand 8)
- TXNRD1 (thioredoxin reductase 1)
- MCTP1 (multiple C2 and transmembrane domain containing 1)
- HMGA2 (high mobility group AT-hook 2)
- PTMA (prothymosin alpha)
- FN1 (fibronectin 1)
- GOLGA4 (golgin A4)
- MYOF (myoferlin)
- NDRG1 (N-myc downstream regulated 1)
- GPC6 (glypican 6)
- ITPR2 (inositol 1,4,5-trisphosphate receptor type 2)
- MT2A (metallothionein 2A)
- RPL7 (ribosomal protein L7)
- STAT1 (signal transducer and activator of transcription 1)
- MYO1E (myosin IE)
- OXR1 (oxidation resistance 1)
- NAMPT (nicotinamide phosphoribosyltransferase)
- LRBA (LPS responsive beige-like anchor protein)
- LIMS1 (LIM zinc finger domain containing 1)
- RPS12 (ribosomal protein S12)
- RCOR1 (REST corepressor 1)
- RPS15 (ribosomal protein S15)
- PLOD2 (procollagen-lysine,2-oxoglutarate 5-dioxygenase 2)
- RACK1 (receptor for activated C kinase 1)
- SPTBN1 (spectrin beta, non-erythrocytic 1)
- PRKCA (protein kinase C alpha)
- ENO1 (enolase 1)
- SEPTIN7 (septin 7)
- RBM47 (RNA binding motif protein 47)
- RNF103-CHMP3 (RNF103-CHMP3 readthrough)
- FUS (FUS DNA/RNA binding protein)
- RPLP1 (ribosomal protein lateral stalk subunit P1)
- MAGI2 (membrane associated guanylate kinase, WW and PDZ domain containing 2)
- FMNL2 (formin like 2)
- NAV1 (neuron navigator 1)
- EGFR (epidermal growth factor receptor)
- GCC2 (GRIP and coiled-coil domain containing 2)
- SLC12A2 (solute carrier family 12 member 2)
- PPP1R15A (protein phosphatase 1 regulatory subunit 15A)
- PCDH7 (protocadherin 7)
- EPS8 (EGFR pathway substrate 8, signaling adaptor)
- PRKDC (protein kinase, DNA-activated, catalytic subunit)
- SLC38A2 (solute carrier family 38 member 2)
- ATG12 (autophagy related 12)
- PTBP3 (polypyrimidine tract binding protein 3)
- MMP1 (matrix metallopeptidase 1)
- IMMP2L (inner mitochondrial membrane peptidase subunit 2)
- SQSTM1 (sequestosome 1)
- SMYD3 (SET and MYND domain containing 3)
- TRIO (trio Rho guanine nucleotide exchange factor)
- NAP1L1 (nucleosome assembly protein 1 like 1)
- RPL37A (ribosomal protein L37a)
- GPHN (gephyrin)
- RPS3 (ribosomal protein S3)
- SPARC (secreted protein acidic and cysteine rich)
- POLR2A (RNA polymerase II subunit A)
- ARFGEF2 (ARF guanine nucleotide exchange factor 2)
- HIVEP2 (HIVEP zinc finger 2)
- HLA-A (major histocompatibility complex, class I, A)
- RPL26 (ribosomal protein L26)
- RPLP2 (ribosomal protein lateral stalk subunit P2)
- HELZ (helicase with zinc finger)
- HLA-B (major histocompatibility complex, class I, B)
- RPS2 (ribosomal protein S2)
- YBX3 (Y-box binding protein 3)
- BNIP3 (BCL2 interacting protein 3)
- BTAF1 (B-TFIID TATA-box binding protein associated factor 1)
- SEMA3A (semaphorin 3A)
- RPL12 (ribosomal protein L12)
- TMF1 (TATA element modulatory factor 1)
- HSPD1 (heat shock protein family D (Hsp60) member 1)
- ZFP36L1 (ZFP36 like 1 zinc finger CCCH-type)
- APLP2 (amyloid beta precursor like protein 2)
- MYO10 (myosin X)
- FBXL13 (F-box and leucine rich repeat protein 13)
- TPI1 (triosephosphate isomerase 1)
- PDIA4 (protein disulfide isomerase family A member 4)
- RPS6 (ribosomal protein S6)
- ZNF654 (zinc finger protein 654)
- RLF (RLF zinc finger)
- SCAF11 (SR-related CTD associated factor 11)
- NEDD4L (NEDD4 like E3 ubiquitin protein ligase)
- PPP2R2A (protein phosphatase 2 regulatory subunit Balpha)
- PTGES2 (prostaglandin E synthase 2)
- RSRC2 (arginine and serine rich coiled-coil 2)
- DNAJC5 (DnaJ heat shock protein family (Hsp40) member C5)
- AGO3 (argonaute RISC catalytic component 3)
- DNAJA1 (DnaJ heat shock protein family (Hsp40) member A1)
- S100P (S100 calcium binding protein P)
- IFI16 (interferon gamma inducible protein 16)
- KDM5B (lysine demethylase 5B)
- FNDC3B (fibronectin type III domain containing 3B)
- RNF24 (ring finger protein 24)
- IRS2 (insulin receptor substrate 2)

Decreased expression (100):
SEMA3C, ATP2C2, KRT17, LAMB3, ANXA2, ATOSA, LMO7, CEMIP, MUC16, BACE2, F3, HERC4, ARHGEF4, TBC1D8, ERO1A, TM4SF1, SLMAP, EZR, ERRFI1, MGAT5, IGF2, PPP3CA, GPRC5A, IGF1R, NR3C1,
ADAMTS6, TJP1, SVIL, MYO9A, CDH13, SLC7A2, CMIP, BTG1, IFIH1, PTPN12, BMAL2, PDE4D, CD55, MACC1, BZW1, ABHD17C, RUNX1, RND3, ZSWIM6, S100A11, KYNU, PPFIBP1, CPEB4, MCL1, TMEM165,
PDLIM5, UBE2R2, CDK13, JUP, CBFA2T2, ASH1L, WDFY3, HMBOX1, RAB11FIP1, ANXA3, QKI, PSD3, ABCG1, KIF13B, DENND2C, ITGB4, COPA, MYO6, SNX9, PARD6B, DENND4A, MRPS6, NCOR2, ST3GAL1, PATJ,
PHLDA1, SAMD4A, FNDC3A, KDM7A, SHANK2, PITPNC1, ITGA2, SOX4, SON, TRA2A, USP53, HECTD4, KANSL1, DSG2, AGO2, ZNF609, TAOK1, DUSP4, ARIH1, ETS2, BNIP3L, FBXL17, BAIAP2L1, PAFAH1B1, LAMC2
